Gene set: CPC019 HCC515 6H-trichostatin a-10.0
Species: Homo sapiens
Database: Enrichr library LINCS L1000 Chem Pert
Set type: genes differentially expressed after treatment with a drug or compound
Resource: https://clue.io/

Up-regulated or higher (163):
DNASE1L3 RETREG2 XK APOE CLDN15 DHRS12 CLCN7 ALDH9A1 ARID1A CYP1A2 PATJ DICER1 ALAD PTPRF ITGA7 IL22RA1 NQO1 PRDX6 ACADL AGRN C1orf35 VCAM1 FRS2 ARHGEF18 CALM3
GLIPR1 DKFZP434A062 PGM1 A4GALT CACNA1D CPNE6 ALG8 HES1 CTBP1 CA12 ELP4 DOCK2 APAF1 HTR3A CBFA2T2 GUSBP11 ABRAXAS2 EPS8L1 AP1S1 COCH ANGEL2 AKAP8L PRY KHDRBS3 AMACR
DNAH3 KIF18B LOX ARID4B APBA1 CD8B ITGB4 TEDC2 ZNF586 CXCL5 DPT MLLT11 LHFPL6 PTPRC CHRDL1 FAM182B EMG1 STUM BFSP2 NR4A3 HAB1 GNB5 FOSL2 AHCYL2 TMEM97
CCNA2 CRISP1 TAF7L C2CD2L CLEC1B DHRS7 TCP11L1 COL4A3 CXCL3 NPEPL1 PLS1 DAG1 EDA CASQ2 CAPRIN1 AKAP9 NAXD ANKRA2 MAGEB2 CRTAP PROM1 BATF DKC1 CXCL10 AKR1C2
RIPOR1 F7 ACTB COL18A1 STX1A TAF4 EXOG KCNQ1 UBE2C CCNA1 CYP51A1 CCND2 GRK6 CPN2 HMOX2 DSG2 COL1A1 CCDC59 RELB MPIG6B C2orf68 BRIP1 CCDC6 ASAP3 ARIH1
ATP6V0A2 CXCL11 HSPH1 GTF2E2 FRMPD1 ARHGAP28 CLEC4A REEP4 BMP10 CORO1A FZD9 CHMP4A PPIG GADD45A FAH KANSL1L BBIP1 GOLGA1 CCDC144A FBXO24 MELK POU5F1P4 ACOX1 NREP COPS7B
ACKR4 COPS8 BMP15 ISOC1 CUL4B IGHM NPM1 AQP4 MICALL1 AP1S2 ABL1 GABRA6 GHR

Down-regulated or lower (103):
- FBLN1 (fibulin 1)
- TP53BP1 (tumor protein p53 binding protein 1)
- DMAC2L (distal membrane arm assembly component 2 like)
- DDX43 (DEAD-box helicase 43)
- ASGR1 (asialoglycoprotein receptor 1)
- ADM (adrenomedullin)
- CAPZB (capping actin protein of muscle Z-line subunit beta)
- EED (embryonic ectoderm development)
- RAC2 (Rac family small GTPase 2)
- CCNT2 (cyclin T2)
- DEGS1 (delta 4-desaturase, sphingolipid 1)
- EIF1AX (eukaryotic translation initiation factor 1A X-linked)
- CALM1 (calmodulin 1)
- APOB (apolipoprotein B)
- RABGAP1 (RAB GTPase activating protein 1)
- DCAF7 (DDB1 and CUL4 associated factor 7)
- FHL2 (four and a half LIM domains 2)
- STAT5B (signal transducer and activator of transcription 5B)
- ARHGAP25 (Rho GTPase activating protein 25)
- CHRNA6 (cholinergic receptor nicotinic alpha 6 subunit)
- PFKL (phosphofructokinase, liver type)
- PCM1 (pericentriolar material 1)
- LINC01565 (long independently transcribed non-coding RNA 1565)
- AIMP2 (aminoacyl tRNA synthetase complex interacting multifunctional protein 2)
- NUP93 (nucleoporin 93)
- CD84 (CD84 molecule)
- ACTR2 (actin related protein 2)
- ERLIN1 (ER lipid raft associated 1)
- CAMK2B (calcium/calmodulin dependent protein kinase II beta)
- DNAJC6 (DnaJ heat shock protein family (Hsp40) member C6)
- DCLK2 (doublecortin like kinase 2)
- FBXO11 (F-box protein 11)
- BCL10 (BCL10 immune signaling adaptor)
- ATXN7L1 (ataxin 7 like 1)
- FAM120A (family with sequence similarity 120 member A)
- GNPDA1 (glucosamine-6-phosphate deaminase 1)
- ARHGEF17 (Rho guanine nucleotide exchange factor 17)
- MOK (MOK protein kinase)
- CLPP (caseinolytic mitochondrial matrix peptidase proteolytic subunit)
- ITCH (itchy E3 ubiquitin protein ligase)
- ERAP1 (endoplasmic reticulum aminopeptidase 1)
- BMP4 (bone morphogenetic protein 4)
- EMC7 (ER membrane protein complex subunit 7)
- USP14 (ubiquitin specific peptidase 14)
- ATP6V0E2 (ATPase H+ transporting V0 subunit e2)
- AP1M2 (adaptor related protein complex 1 subunit mu 2)
- CYTH1 (cytohesin 1)
- SPTAN1 (spectrin alpha, non-erythrocytic 1)
- BIN1 (bridging integrator 1)
- ATP5PD (ATP synthase peripheral stalk subunit d)
- AKR1C1 (aldo-keto reductase family 1 member C1)
- RNF34 (ring finger protein 34)
- GRIN1 (glutamate ionotropic receptor NMDA type subunit 1)
- HRH3 (histamine receptor H3)
- CLCNKB (chloride voltage-gated channel Kb)
- IFNA2 (interferon alpha 2)
- HEG1 (heart development protein with EGF like domains 1)
- CISD1 (CDGSH iron sulfur domain 1)
- IL1A (interleukin 1 alpha)
- LDB3 (LIM domain binding 3)
- NUSAP1 (nucleolar and spindle associated protein 1)
- NMT1 (N-myristoyltransferase 1)
- PUM2 (pumilio RNA binding family member 2)
- BCKDK (branched chain keto acid dehydrogenase kinase)
- NTRK2 (neurotrophic receptor tyrosine kinase 2)
- ASMT (acetylserotonin O-methyltransferase)
- DNAJC4 (DnaJ heat shock protein family (Hsp40) member C4)
- HILPDA (hypoxia inducible lipid droplet associated)
- BAHCC1 (BAH domain and coiled-coil containing 1)
- UTP25 (UTP25 small subunit processome component)
- ABCF2 (ATP binding cassette subfamily F member 2)
- ST7 (suppression of tumorigenicity 7)
- DDX3X (DEAD-box helicase 3 X-linked)
- AASDHPPT (aminoadipate-semialdehyde dehydrogenase-phosphopantetheinyl transferase)
- TNPO2 (transportin 2)
- ATP6V0E1 (ATPase H+ transporting V0 subunit e1)
- JMJD6 (jumonji domain containing 6, arginine demethylase and lysine hydroxylase)
- ATP2A3 (ATPase sarcoplasmic/endoplasmic reticulum Ca2+ transporting 3)
- CASP3 (caspase 3)
- SH3BP5 (SH3 domain binding protein 5)
- HERPUD1 (homocysteine inducible ER protein with ubiquitin like domain 1)
- CDX1 (caudal type homeobox 1)
- GLRX (glutaredoxin)
- GOSR2 (golgi SNAP receptor complex member 2)
- CASP10 (caspase 10)
- RRN3 (RNA polymerase I transcription factor RRN3)
- SGF29 (SAGA complex associated factor 29)
- BMP7 (bone morphogenetic protein 7)
- XBP1 (X-box binding protein 1)
- PHKB (phosphorylase kinase regulatory subunit beta)
- ADSL (adenylosuccinate lyase)
- BHLHE40 (basic helix-loop-helix family member e40)
- CGGBP1 (CGG triplet repeat binding protein 1)
- GPR137 (G protein-coupled receptor 137)
- CDHR1 (cadherin related family member 1)
- GAS2 (growth arrest specific 2)
- JPT2 (Jupiter microtubule associated homolog 2)
- AMACR (alpha-methylacyl-CoA racemase)
- DAXX (death domain associated protein)
- SMNDC1 (survival motor neuron domain containing 1)
- B3GALT1 (beta-1,3-galactosyltransferase 1)
- SHB (SH2 domain containing adaptor protein B)
- H3C8 (H3 clustered histone 8)
